CPC009 A375 6H-sb 205607-10.0
Homo sapiens, Enrichr library LINCS L1000 Chem Pert

Set type: genes differentially expressed after treatment with a drug or compound
Resource: https://clue.io/

Up-regulated or higher (32):
DTNA, PRAF2, ITGB4, KCNMA1, HSPG2, HAVCR1, INPP5B, CD24, HUS1, IL16, PPP1R14B, API5, IFI44L, CNOT3, AGRN, IL6ST, KLHL20, GTF2H2B, WASHC3, BEX4, HUNK, GNPAT, TAPBPL, ZNF329, ITPR1,
NR4A3, ITGB5, HTR3A, TAX1BP1, ADRA1A, MEAK7, KIAA0319

Down-regulated or lower (13):
- ADD3 (adducin 3)
- APOC4 (apolipoprotein C4)
- ASGR2 (asialoglycoprotein receptor 2)
- ATXN7L1 (ataxin 7 like 1)
- BABAM2 (BRISC and BRCA1 A complex member 2)
- CCL18 (C-C motif chemokine ligand 18)
- CEP57 (centrosomal protein 57)
- COMT (catechol-O-methyltransferase)
- DNAJC9 (DnaJ heat shock protein family (Hsp40) member C9)
- EIF1B (eukaryotic translation initiation factor 1B)
- HCN2 (hyperpolarization activated cyclic nucleotide gated potassium and sodium channel 2)
- NTRK2 (neurotrophic receptor tyrosine kinase 2)
- TNFRSF4 (TNF receptor superfamily member 4)
